D-serine
Homo sapiens, Enrichr library LINCS L1000 Chem Pert Consensus Sigs

Set type: genes differentially expressed after treatment with a drug or compound
Resource: https://maayanlab.cloud/sigcom-lincs/#/Download

Up-regulated or higher (247):
TRAPPC2L MDK TP53I3 CIAO3 PBK LMNB1 ADAMTS1 TNNT1 TDO2 TREM1 DNAJB1 CHMP2B CDC42SE1 IFIT1 EIF4E2 GAP43 HAL MELK MRS2 SPINK4 CXCL8 LAGE3 ACSL5 CLCA1 SPRR1B
DAXX KRT19 GGH KLK6 RAB25 SLC2A3 SCG2 SATB2 MAFF RASGRP1 MLF1 ADH1C SV2A NDUFB7 SERPINA1 BDH2 S100A7 TP53 NOX1 SIRT5 FAR2 SMYD2 MSLN ESR1 MS4A4A
MRPL39 MRPL22 SNX11 RGS4 NEBL CXCL14 ZG16 RANBP9 FABP1 RGS1 RPA3 HPGD SUMO3 GMFG POSTN LMBRD1 TMEM14A SFN ADD3 TCIM MMP12 HOXB7 MBOAT7 MAGEA3 NEDD9
PCSK1 FOXG1 TMEM176B ENO2 AOC1 LMO2 ARPC5 NIT2 KRT20 ANXA2 LGALS9 KLF6 ZNF32 ZNF331 CASP1 HSD11B2 DDAH2 KRT6A CPE PIPOX MUC4 UGT2B17 S100A10 SULT1B1 S100A14
HMGN4 ROBO1 IARS2 DHRS9 PGAM1 LEFTY1 PSMD10 MGMT CDC42 TRPV2 VAMP8 MAPKAPK5 EPHB2 PIGP ACP6 RNASEH2A APOC2 TYRP1 REEP5 HAMP MARCKS GYPC CDH1 CCL20 TDP2
SORD MSMO1 SKP1 CXADR EFNB2 ERGIC3 PAH RPP40 FABP7 IFT52 FERMT1 BCL2A1 F2RL1 MUC16 CEACAM6 SMAGP LSM2 DSP MREG GINS2 SLPI HMGCS2 ENC1 PFKL PECR
MAD2L1 BEX3 TNFAIP3 TXN IER3IP1 PYCARD LYN RELB IL2RG CROT GDI2 CLDN10 PODXL ANXA6 EGR2 HINT1 TXNDC9 ATF3 GSTO1 DEFB1 YWHAZ PGK1 PI3 SERPINB1 SPP1
CARMIL1 MYL12B LY6D EPHA4 CCK ACOT13 THBS1 ACE2 FXYD3 SPINT2 ARHGEF3 PEX2 TARBP1 RBP1 ABLIM1 ADH5 CLIC1 PTPRN2 NR3C1 RAB31 CSTB ATP5F1C FCGR2A TMPRSS4 GPX2
ATP10B WFDC2 OSTF1 ZBED8 MCTS1 TFDP2 PFDN5 MAGEA6 BEX1 IL1RN SPINK5 CA4 INSM1 ITGA4 CLEC7A CXCL10 HOPX TMEM176A TPM4 ATIC CEACAM5 MS4A12 APOC1 GPA33 KRT1
MGP PLGRKT EMP2 DPEP1 DOK5 ATP1A1 CD52 DCTPP1 FAM162A VSNL1 SLC26A3 FCGBP MECOM ERAP2 S100A8 GINS1 VIL1 S100A9 MAP2K5 MAL PTPRO UBE2C

Down-regulated or lower (245):
A2M, ABCA1, ABCA2, ABCC5, ABL1, ACADVL, ACKR1, ACSL1, ACTA1, ACTB, ACTC1, ACTG2, ADAM9, ADGRG6, ADH1B, ADIPOQ, ADM, AGR2, ALDH1A1, AMOTL2, AP3D1, APOD, AQP1, ASNS, ATP1A2,
BACH2, CA12, CASP3, CAV1, CCDC86, CCDC92, CD36, CDC34, CDK19, CDKN1C, CFD, CHAC1, CHRDL1, CILP, CKM, CLGN, COL15A1, COL4A2, COL9A2, COTL1, CSGALNACT1, CUX1, CXCL13, CXCL5, CYFIP2,
CYP1B1, DCLK1, DDX3X, DEGS1, DEPTOR, DES, DLC1, DNAJA3, DNAJB2, DNM1L, DOCK4, DSE, DST, E2F2, EDRF1, EFHD1, EGR1, ENAH, ENPP2, EPS8L2, FABP4, FADS1, FADS2, FADS3, FBLN1,
FBLN2, FHL1, FMOD, FOXO1, FXYD1, FZD2, G0S2, GABRP, GNA11, GNAS, GNG11, GOLM1, GPER1, GRK5, GSDME, HIP1R, HMGCS1, HOXC6, HSPA9, HSPB8, HSPG2, IGHMBP2, IKZF1, INHBB, INPP5A,
ITGA6, ITGA8, JAK1, JCHAIN, KANK1, KANK2, KRT7, LAMB1, LDOC1, LGALS3BP, LMOD1, LONP1, LPIN1, LRIG1, LTF, MAF, MAN1C1, MCOLN1, MET, METRN, MGLL, MN1, MORC2, MRPS2, MS4A1,
MTCL1, MTUS1, MYH9, MYLK, NBEA, NBPF10, NEK9, NES, NFATC3, NFIB, NID1, NNAT, NUMA1, NXN, OSBPL10, OSR2, PACSIN2, PAX5, PBXIP1, PCNA, PDGFRL, PEG10, PHACTR2, PIEZO1, PIGB,
PILRB, PIP, PLAAT3, PLCB4, PLIN1, PLK2, PLXNB2, PLXND1, PMP22, POLR2L, POU2AF1, PPP1R1A, PRKCZ, PSCA, PSMD5, PTN, PXDN, PXN, PYGB, RAB11FIP2, RAB8A, RASL12, RBM26, RBPMS, REEP1,
RERE, REV3L, REXO2, RNH1, RTN1, RTN2, SAMD4A, SCAF4, SCGB1D2, SCGB2A2, SCUBE2, SDC3, SEC14L1, SERPINB2, SFRP1, SIK3, SIRT1, SIRT3, SLC29A1, SLC38A1, SLC3A2, SLC6A8, SLC7A5, SLCO4A1, SLTM,
SMAD1, SMTN, SORBS1, SOX9, SPOCK1, SRC, SRPX, SSBP2, STIP1, STK26, STK32B, STOM, SUPV3L1, SYNM, TACC2, TBL1X, TCF4, TCF7L1, TCN1, TFPI2, TGFB1, TGFBI, TGM2, TLE4, TMEM132A,
TMEM158, TNC, TNPO1, TNS1, TRIB3, TSPYL5, TTC39A, TXNIP, USP47, VAMP1, VTCN1, VWF, WASHC4, WSB1, YBX3, ZCCHC24, ZDHHC11, ZEB1, ZNF146, ZZEF1
